Organism: Homo sapiens
Source: Harmonizome dataset Carcinogenome Chemical Perturbation Carcinogenicity Signatures
Set type: small molecule perturbation
Association: gene-small molecule perturbation associations by differential expression of gene following small molecule perturbation
Measurement: gene expression by L1000 assay

Increased expression (30):
- PNKP (polynucleotide kinase 3'-phosphatase)
- PPARG (peroxisome proliferator activated receptor gamma)
- NUDT9 (nudix hydrolase 9)
- NOTCH1 (notch receptor 1)
- ADGRE5 (adhesion G protein-coupled receptor E5)
- SUV39H1 (SUV39H1 histone lysine methyltransferase)
- CRTAP (cartilage associated protein)
- NOSIP (nitric oxide synthase interacting protein)
- INPP4B (inositol polyphosphate-4-phosphatase type II B)
- RELB (RELB proto-oncogene, NF-kB subunit)
- ZNF589 (zinc finger protein 589)
- GSTZ1 (glutathione S-transferase zeta 1)
- MSRA (methionine sulfoxide reductase A)
- MAP7 (microtubule associated protein 7)
- TIAM1 (TIAM Rac1 associated GEF 1)
- HERC6 (HECT and RLD domain containing E3 ubiquitin protein ligase family member 6)
- PLSCR3 (phospholipid scramblase 3)
- ERCC2 (ERCC excision repair 2, TFIIH core complex helicase subunit)
- TXLNA (taxilin alpha)
- GATA3 (GATA binding protein 3)
- CEMIP2 (cell migration inducing hyaluronidase 2)
- CHN1 (chimerin 1)
- MTERF3 (mitochondrial transcription termination factor 3)
- IDE (insulin degrading enzyme)
- SLC27A3 (solute carrier family 27 member 3)
- PDLIM1 (PDZ and LIM domain 1)
- PACSIN3 (protein kinase C and casein kinase substrate in neurons 3)
- AGL (amylo-alpha-1,6-glucosidase and 4-alpha-glucanotransferase)
- GADD45GIP1 (GADD45G interacting protein 1)
- CHMP6 (charged multivesicular body protein 6)

Decreased expression (46):
- CDKN1B (cyclin dependent kinase inhibitor 1B)
- OXA1L (OXA1L mitochondrial inner membrane insertase)
- LDHD (lactate dehydrogenase D)
- ZNF586 (zinc finger protein 586)
- TM9SF3 (transmembrane 9 superfamily member 3)
- NRIP1 (nuclear receptor interacting protein 1)
- MRPS2 (mitochondrial ribosomal protein S2)
- FGFR4 (fibroblast growth factor receptor 4)
- GNAS (GNAS complex locus)
- YTHDF1 (YTH N6-methyladenosine RNA binding protein F1)
- RPN1 (ribophorin I)
- SLC7A5 (solute carrier family 7 member 5)
- TUBB6 (tubulin beta 6 class V)
- YME1L1 (YME1 like 1 ATPase)
- PLEKHJ1 (pleckstrin homology domain containing J1)
- DNAJA3 (DnaJ heat shock protein family (Hsp40) member A3)
- HACD3 (3-hydroxyacyl-CoA dehydratase 3)
- PRR11 (proline rich 11)
- CCNB2 (cyclin B2)
- DNM1L (dynamin 1L)
- RNF167 (ring finger protein 167)
- COG7 (component of oligomeric golgi complex 7)
- TLR4 (toll like receptor 4)
- PCNA (proliferating cell nuclear antigen)
- ERC2 (ELKS/RAB6-interacting/CAST family member 2)
- TARBP1 (tRNA guanosine 2 -O-methyltransferase TARBP1)
- IARS2 (isoleucyl-tRNA synthetase 2, mitochondrial)
- ADI1 (acireductone dioxygenase 1)
- ZNF669 (zinc finger protein 669)
- XRCC2 (X-ray repair cross complementing 2)
- COX7A2L (cytochrome c oxidase subunit 7A2 like)
- PCCB (propionyl-CoA carboxylase subunit beta)
- KRT83 (keratin 83)
- HAUS2 (HAUS augmin like complex subunit 2)
- NGRN (neugrin, neurite outgrowth associated)
- ITGB1BP1 (integrin subunit beta 1 binding protein 1)
- ARVCF (ARVCF delta catenin family member)
- CST8 (cystatin 8)
- THAP11 (THAP domain containing 11)
- ERN2 (endoplasmic reticulum to nucleus signaling 2)
- STMN1 (stathmin 1)
- TOMM70 (translocase of outer mitochondrial membrane 70)
- NONO (non-POU domain containing octamer binding)
- KRT32 (keratin 32)
- PMS2 (PMS1 homolog 2, mismatch repair system component)
- TCFL5 (transcription factor like 5)

Gene set: CRCGN010_HEPG2_24H:F15
dimethylformamide 10.65 um perturbation at 24 h in HEPG2 (Carcinogenome)
